Set: BC-61-ZY95_0.01uM
Species: Homo sapiens
Database: Harmonizome dataset NIBR DRUG-seq U2OS MoA Box Gene Expression Profiles
Description: Dose=0.01uM (Novartis)
Set type: drug perturbation
Association: gene-drug perturbation associations by differential expression of gene following drug perturbation
Measurement: gene expression by RNA-seq

Increased expression (41):
RPS27, RPLP1, BLVRB, CDC20, HSPB1, PASD1, ECI1, SSR4, DCXR, FSCN1, GPS1, COX8A, TUBB4B, OPTN, EIF5AL1, SNRPD2, YDJC, RPL37A, TRMT112, KRT18, COX6A1, POLR2I, LGALS1, C19orf33, MFAP2,
TIMP1, BOK, NDUFB7, PHPT1, RPS5, TPM2, BCAR1, HMGA1, WASF2, PLIN3, TUBB, RPS15, NDUFA11, SNRPB, TNNI3, SRMS

Decreased expression (18):
TOX4, CUTA, SNRPC, RPL7, GHITM, RPS6, PRAME, B2M, TAF9, RPL34, ACTG1, RPS20, EIF3L, NOTCH2NLC, RPS23, RPS12, OXSR1, C8orf76
